Organism: Homo sapiens
Source: Enrichr library LINCS L1000 Chem Pert Consensus Sigs
Set type: genes differentially expressed after treatment with a drug or compound
Resource: https://maayanlab.cloud/sigcom-lincs/#/Download

Up-regulated or higher (241):
BCHE, TTC39A, TYROBP, NSF, PIEZO1, STC2, CUX2, S100A12, CASK, NELL2, SIAH2, HSPB8, SPON2, SERPINB4, SPINK5, ACKR3, CTSS, HK2, CLDN10, RBP1, KAZN, DLC1, UBE2E1, SEZ6L2, MAN1A1,
FGFR3, GAL, TCTN1, TMPRSS11E, MYH10, BAALC, PEG3, FAM3C, CALCB, CD55, CLIC3, RCBTB2, CXCL13, DHRS2, STMN2, TSPAN13, SPRR3, TSPAN5, HIRA, MDFIC, SOWAHC, FCN1, ADO, SHOX2, PLBD1,
CHST2, DCP2, LPCAT1, CLINT1, SUPV3L1, ASNS, RHOBTB3, PLIN3, WASF1, ACAA2, BGN, CA12, ITM2A, IL1RN, RNF38, MUC5B, TNFRSF17, UQCR11, AGTPBP1, PLS3, GULP1, TENT5C, STS, NPY1R, SLC30A1,
NKG7, CKB, RCOR1, IL13RA2, EHD3, SERPINB2, LY96, NPTX2, AKAP11, TPST2, SFTPB, JCHAIN, HMG20B, NCF2, SNX7, SSBP2, JPT1, PDZK1IP1, STXBP2, CFH, RAB31, RAD23B, CCDC47, PANK3, NHERF1,
FZD2, KDM6A, TSPAN7, IL32, WNT5A, EIF5A, HEBP1, PEF1, SPRR1B, GALNT14, FKBP11, S100A8, SOX11, PPIP5K2, RETREG1, ADRA2A, STUB1, CACNA2D2, IFI30, MSL2, RHBDF1, GNAS, STAP1, PCSK6, BPIFA1,
TBC1D9, TMEM176B, PXDN, OAZ1, TRH, COXFA4, ZNF217, MARK1, RHOB, ATP9A, SERPINB3, ELF2, FBP1, DUOX2, BID, PROM1, MED13, FASTKD1, DYNLT1, EGR2, MZB1, RAB25, PNMA2, HEATR1, GLI2,
TMSB15A, SFTPD, PLAC8, TRIM16, LGALS3BP, CNPY3, LSP1, TPM4, RUVBL1, KLHL3, PRKAR1A, CYB561, NEFM, ACP5, SYNGR3, ADA2, PGD, APOBEC3A, OLFML2A, CASP10, POLR2I, BSG, DMXL2, MFAP4, RNF11,
FNDC3A, PTCH1, DEFB4A, POLR2E, SUB1, SEL1L3, MED13L, S100A9, MEX3D, GALNT12, SMC1A, TNIP1, MAOA, MMP9, MARCO, SPRR2B, TIMP1, COL2A1, HMOX1, GPHN, ESR1, GSE1, DEFB1, MYCN, DAPK1,
LYZ, DNAJC12, TENM1, DLK1, OS9, OPN3, MAGEA12, ZEB2, CD99, CD200, MYO1D, ATP6V1A, SERPINA1, RBFOX2, APPBP2, EIF1, KLK13, DFFA, IMPA2, CTSE, NAP1L3, CXCL6, KCNS3, IFNGR1, CSTF2T,
ECM1, TLK2, PCOLCE, RHOH, HOPX, STMN4, COX6B1, S100A7, DICER1, PLK2, CAPNS1, DNAJA3, CEACAM7, ANXA6, BEX4, SCGB1A1

Down-regulated or lower (246):
KRT81, RPS4Y1, NQO1, PROS1, NPC2, ENDOG, LGALS3, FAM171A1, TRIM29, LTF, ERBB4, TM4SF1, ABCC3, RBM39, EBP, PNMT, TCEAL9, SCRIB, PLN, APOC2, TM7SF2, DKK3, SGCE, COL1A2, GPRC5B,
SLC48A1, CYP1B1, MUC13, EEF1D, FXR1, MARCKS, IGFBP5, NPY, CD59, HMGA1, TBX3, ZDHHC6, CAV2, COL9A2, CRYAB, NR2F1, TUBA1A, ABCG1, NINJ2, ALG8, ASRGL1, JAG1, TM4SF20, PTPRN2, SERPINE2,
ADAMTS5, CCL2, GRAMD2B, ZNF395, GPX3, TRAPPC3, PADI2, PLEKHB1, NME4, FGB, AKR7A2, SLC2A5, KRT7, CLDN3, IRS2, ABCA1, NEBL, FAM107A, CADM1, CLNS1A, ABCC4, SCGB2A2, MIS18A, MYLK, VTCN1,
TIMP4, TOR1A, SOX17, PDE4B, EPB41L2, SLC35F2, METTL5, SLC39A4, BAD, PLAT, BASP1, AGTR1, EBNA1BP2, NACC2, FBXO2, EPCAM, PRPF4, PIP, PALMD, ACP1, SCGB1D2, PEG10, SOX9, AHNAK2, MT1G,
HSD17B14, OXTR, SAT1, PUF60, TGFBR3, STXBP1, SNRPD3, CEACAM1, PAK1, RNASE1, COCH, BHLHE41, CTSG, TSPYL5, AKR1C2, SRGN, PBX3, CCNB2, AREG, NCAPD3, STOM, PLSCR1, KRT23, GRB7, PHYH,
ACTG2, SORBS1, KRT8, DIPK1A, PMP22, COL4A3, HSPA14, IFRD2, SLC12A2, CLIC5, CHN1, CHEK2, PPP3CA, BIK, PTX3, PIR, NEDD9, CCN2, NAXD, DACH1, SCGB2A1, DKK1, TOMM34, VPS35, CELSR1,
SERPINB5, MEIS1, LRRC1, KLF5, DST, PMEPA1, MYCL, GNG11, FADS2, FCGBP, PTN, AKR1B1, FABP4, SOD1, GPNMB, MT1X, TUBB2A, ADIPOQ, PCP4, AHCY, CPM, VPREB3, NINJ1, ROBO1, ARHGAP32,
AXL, ANXA1, NPR1, ADAMTS1, NR4A2, SCD, YME1L1, HNMT, PCCA, GPD1L, ADIRF, LOX, TACC1, THBS1, BPHL, MT1E, BOP1, FHL2, CP, CFAP298, MEIS2, NR3C1, PCDH9, NBL1, PAQR6,
WWTR1, EI24, SPOCK1, ANXA3, KLK6, TNFSF10, PTPRM, RARRES1, FOXG1, SYNM, ARHGAP29, CDH1, DNPH1, MET, ID1, QDPR, SRPX, TBC1D8, CXCL9, AKR7A3, APOC1, CD9, CHRDL1, MYBPC1, PLPP1,
CDH17, AKR1C3, HOXA10, AGL, EPHX2, PAK1IP1, MT1F, CXADR, CCN3, TPM2, CYB5B, LGMN, REG1B, IGF2BP3, AAMDC, CETN2, PLP2, AKAP12, EREG, CHD7, FOSB

Gene list: Spiramycin
